Compound: famotidine
Species: Homo sapiens
Database: DSigDB
Evidence: expression signature from Connectivity Map microarrays

Down in MCF7 cells (1):
- APP (amyloid beta precursor protein)

Up in MCF7 cells (1):
- HIRA (histone cell cycle regulator)

Down in PC3 cells (1):
- CSTF2T (cleavage stimulation factor subunit 2 tau variant)

Up in PC3 cells (3):
ATXN7L3B, KCNQ1OT1, BLTP2
